Organism: Homo sapiens
Source: Enrichr library LINCS L1000 Chem Pert
Set type: genes differentially expressed after treatment with a drug or compound
Resource: https://clue.io/

Up-regulated or higher (111):
ABCA5, ABCA6, ABHD2, ACAN, ADARB1, ADCYAP1, AMDHD2, AOX1, AP2S1, APOE, APOO, ARHGAP19, ARHGAP22, ARHGAP28, ARHGEF6, ARID5B, ARMC1, ATOSB, ATP11A, ATP5F1D, ATXN10, BAP1, BCR, BIN1, C11orf71,
C1QA, C1QB, CA3, CACNG5, CALM1, CALU, CAPN10, CASP10, CCDC59, CDH6, CEP76, CERS4, CHD8, CHMP1B, CLIP1, CNPY2, CNTNAP2, CORIN, CPD, CYP51A1, DNAJB4, DSG2, EMC7, ESR1, ETF1,
EVL, FOXC2, GAPDH, GNG5, GPR107, GTF2H2B, HEMK1, HIPK3, HNF4G, HOMER2, HSPH1, IDS, IGHM, IL16, IL21R, INTS9, IPO7, ITGA2B, ITGA4, JPT2, KCNMA1, LHCGR, MELK, NABP1, NCR1,
NEMP1, NOS3, NOX4, NOX5, NPHP4, NRXN2, PAX4, PHKB, PLCE1, POU5F1P4, PPIL2, PRCP, PRPSAP2, PSIP1, PSTPIP2, PTMA, PWP1, RAD50, RAD51C, RAP1GAP, REG1CP, RHPN1-AS1, RNGTT, SHTN1, SPEN,
SYK, TAF1A, TAFAZZIN, TBC1D1, TBXA2R, TCP10L3, TPI1, UBE2C, UBQLN2, ZBTB3, ZNF768

Down-regulated or lower (111):
- ABCC6 (ATP binding cassette subfamily C member 6)
- ABCC8 (ATP binding cassette subfamily C member 8)
- ABCG1 (ATP binding cassette subfamily G member 1)
- ACAT1 (acetyl-CoA acetyltransferase 1)
- ACSBG1 (acyl-CoA synthetase bubblegum family member 1)
- ADAM20 (ADAM metallopeptidase domain 20)
- ADAR (adenosine deaminase RNA specific)
- ADCK2 (aarF domain containing kinase 2)
- ADGRB1 (adhesion G protein-coupled receptor B1)
- ADH1C (alcohol dehydrogenase 1C (class I), gamma polypeptide)
- AJAP1 (adherens junctions associated protein 1)
- AKAP1 (A-kinase anchoring protein 1)
- AKR1C1 (aldo-keto reductase family 1 member C1)
- ALPK3 (alpha kinase 3)
- ALX4 (ALX homeobox 4)
- AMACR (alpha-methylacyl-CoA racemase)
- AMBN (ameloblastin)
- AMIGO2 (adhesion molecule with Ig like domain 2)
- ANKRD12 (ankyrin repeat domain 12)
- APBB2 (amyloid beta precursor protein binding family B member 2)
- APRT (adenine phosphoribosyltransferase)
- ARHGAP15 (Rho GTPase activating protein 15)
- ARHGAP33 (Rho GTPase activating protein 33)
- ASAP3 (ArfGAP with SH3 domain, ankyrin repeat and PH domain 3)
- ASMT (acetylserotonin O-methyltransferase)
- ATF4 (activating transcription factor 4)
- ATP7A (ATPase copper transporting alpha)
- ATXN7L1 (ataxin 7 like 1)
- AURKA (aurora kinase A)
- AVPR1A (arginine vasopressin receptor 1A)
- B3GALT1 (beta-1,3-galactosyltransferase 1)
- BABAM2 (BRISC and BRCA1 A complex member 2)
- BAHD1 (bromo adjacent homology domain containing 1)
- BBS10 (Bardet-Biedl syndrome 10)
- BCAR3 (BCAR3 adaptor protein, NSP family member)
- BHLHE40 (basic helix-loop-helix family member e40)
- BID (BH3 interacting domain death agonist)
- BNC2 (basonuclin zinc finger protein 2)
- BNIP3L (BCL2 interacting protein 3 like)
- BUB1 (BUB1 mitotic checkpoint serine/threonine kinase)
- CA4 (carbonic anhydrase 4)
- CAPN3 (calpain 3)
- CAPNS1 (calpain small subunit 1)
- CASKIN2 (CASK interacting protein 2)
- CASP10 (caspase 10)
- CCDC144A (coiled-coil domain containing 144A)
- CCN2 (cellular communication network factor 2)
- CD4 (CD4 molecule)
- CD81 (CD81 molecule)
- CD86 (CD86 molecule)
- CEACAM5 (CEA cell adhesion molecule 5)
- CENPN (centromere protein N)
- CEP135 (centrosomal protein 135)
- CEP97 (centrosomal protein 97)
- CHTOP (chromatin target of PRMT1)
- CLASP2 (cytoplasmic linker associated protein 2)
- CLN3 (CLN3 lysosomal/endosomal transmembrane protein, battenin)
- COIL (coilin)
- COPB2 (coat protein complex I subunit beta 2)
- CPNE6 (copine 6)
- CSNK2A1 (casein kinase 2 alpha 1)
- CSPG4 (chondroitin sulfate proteoglycan 4)
- CYP2A7 (cytochrome P450 family 2 subfamily A member 7)
- DCAF7 (DDB1 and CUL4 associated factor 7)
- DENND3 (DENN domain containing 3)
- DEPDC5 (DEP domain containing 5, GATOR1 subcomplex subunit)
- DNTTIP2 (deoxynucleotidyltransferase terminal interacting protein 2)
- DOCK6 (dedicator of cytokinesis 6)
- DPP4 (dipeptidyl peptidase 4)
- DYNC2LI1 (dynein cytoplasmic 2 light intermediate chain 1)
- DYNLL1 (dynein light chain LC8-type 1)
- EP300 (EP300 lysine acetyltransferase)
- EPB41L1 (erythrocyte membrane protein band 4.1 like 1)
- EVA1B (eva-1 homolog B)
- EXOC2 (exocyst complex component 2)
- FAM53B (family with sequence similarity 53 member B)
- FBXO38 (F-box protein 38)
- FH (fumarate hydratase)
- GABRP (gamma-aminobutyric acid type A receptor subunit pi)
- H2BC8 (H2B clustered histone 8)
- H3C7 (H3 clustered histone 7)
- HAND2 (heart and neural crest derivatives expressed 2)
- HBB (hemoglobin subunit beta)
- HDAC3 (histone deacetylase 3)
- HDAC4 (histone deacetylase 4)
- HDAC6 (histone deacetylase 6)
- HFE (homeostatic iron regulator)
- IGFBP6 (insulin like growth factor binding protein 6)
- KDR (kinase insert domain receptor)
- KIF14 (kinesin family member 14)
- LBR (lamin B receptor)
- LYRM1 (LYR motif containing 1)
- MAPKAPK2 (MAPK activated protein kinase 2)
- NPEPL1 (aminopeptidase like 1)
- NPRL2 (NPR2 like, GATOR1 complex subunit)
- PCM1 (pericentriolar material 1)
- PLS1 (plastin 1)
- PUM2 (pumilio RNA binding family member 2)
- RETREG2 (reticulophagy regulator family member 2)
- RFC2 (replication factor C subunit 2)
- RNH1 (ribonuclease/angiogenin inhibitor 1)
- RUVBL1 (RuvB like AAA ATPase 1)
- SIRAL2 (SIR2 antiphage like 2)
- SLC75A1 (solute carrier family 75 member 1)
- SPAG7 (sperm associated antigen 7)
- STAT5B (signal transducer and activator of transcription 5B)
- SUGCT (succinyl-CoA:glutarate-CoA transferase)
- TAT (tyrosine aminotransferase)
- TMCO1 (transmembrane and coiled-coil domains 1)
- TMEM109 (transmembrane protein 109)
- TRIM2 (tripartite motif containing 2)

Gene set: CPC004 PC3 24H-ouabain-10.0
